# CPC020 HT29 6H-gemfibrozil-10.0

Organism: Homo sapiens
Source: Enrichr library LINCS L1000 Chem Pert
Set type: genes differentially expressed after treatment with a drug or compound
Resource: https://clue.io/

Up-regulated or higher (17):
CAPG, CEP68, CLU, EFCAB11, ENDOU, ENSA, EPAS1, ITCH, KCND3, KHDRBS3, KNG1, MIA2, NPAT, PGGT1B, PPIA, ZFAND5, ZSCAN12

Down-regulated or lower (4):
HESX1 UBE3C BLOC1S1 GHRHR
